Organism: Homo sapiens
Source: Harmonizome dataset LINCS L1000 CMAP Signatures of Differentially Expressed Genes for Small Molecules
Set type: small molecule perturbation
Association: gene-small molecule associations by differential expression of gene following small molecule perturbation
Measurement: gene expression by L1000 assay

Increased expression (32):
TFPI DCN IFITM1 ALDH1A3 ALCAM CST1 CD99 PBXIP1 DUSP1 CEP15 TRAPPC6A SERPINE1 KLF6 ERBB2 PDGFD YPEL5 GNAS CCDC92 CYP1B1 LAMB1 MDK MDFIC GSTZ1 GALC ACTA2
EPCAM TCEA2 AGR2 CCN2 DSP FN1 1060P11.3

Decreased expression (16):
PPP1R3C, IGL, GUCY1A1, JCHAIN, PYCR1, PSAT1, ACAT2, TMEM45A, NTRK2, CALML4, CCNB2, ASNS, PPAT, BCL2A1, IGKC, PHGDH

Gene list: BRD-A25736793_everolimus_A549_24_h_0.12_um
